Organism: Homo sapiens
Source: Harmonizome dataset LINCS L1000 CMAP Signatures of Differentially Expressed Genes for Small Molecules
Set type: small molecule perturbation
Association: gene-small molecule associations by differential expression of gene following small molecule perturbation
Measurement: gene expression by L1000 assay

Increased expression (55):
1060P11.3, ADAM12, AHR, ASS1, CALB1, CDK17, CDKN2C, CLEC11A, CNOT2, COBL, CRY1, CTSW, CXCL1, CXCL12, CXCL8, CYTL1, DLC1, ETS1, GUSBP3, H1-2, H2AC6, H2BC8, HOMER1, HOXC6, IL6,
LDLR, LMO2, LY75, MAOA, MT1E, MT1F, MT1G, MT1H, MT1HL1, MT1M, NETO2, NIBAN1, NNMT, NPTX2, NUDT11, PCSK1, PHLDA1, PLK2, PRKACB, PRNP, SACS, SFRP1, SGK1, SGPP1, SNAP25,
SPOCK1, STC1, TEX10, TSC22D1, VDAC1

Decreased expression (43):
- CD24 (CD24 molecule)
- IGHD (immunoglobulin heavy constant delta)
- SFTPA2 (surfactant protein A2)
- NEAT1 (nuclear paraspeckle assembly transcript 1)
- ABI1 (abl interactor 1)
- ID4 (inhibitor of DNA binding 4)
- MKNK1 (MAPK interacting serine/threonine kinase 1)
- LARP4B (La ribonucleoprotein 4B)
- WNT5A (Wnt family member 5A)
- DSP (desmoplakin)
- WAC (WW domain containing adaptor with coiled-coil)
- TFF3 (trefoil factor 3)
- EEF1D (eukaryotic translation elongation factor 1 delta)
- BST2 (bone marrow stromal cell antigen 2)
- PARD3 (par-3 family cell polarity regulator)
- GSTT1 (glutathione S-transferase theta 1)
- MTPAP (mitochondrial poly(A) polymerase)
- OPTN (optineurin)
- SELENOP (selenoprotein P)
- EMX2 (empty spiracles homeobox 2)
- CDC42 (cell division cycle 42)
- HS3ST1 (heparan sulfate-glucosamine 3-sulfotransferase 1)
- LTF (lactotransferrin)
- TNFRSF14 (TNF receptor superfamily member 14)
- DDX17 (DEAD-box helicase 17)
- PTP4A3 (protein tyrosine phosphatase 4A3)
- MSRB2 (methionine sulfoxide reductase B2)
- CELF2 (CUGBP Elav-like family member 2)
- YME1L1 (YME1 like 1 ATPase)
- HNMT (histamine N-methyltransferase)
- IDI1 (isopentenyl-diphosphate delta isomerase 1)
- GLO1 (glyoxalase I)
- GLUL (glutamate-ammonia ligase)
- KIF5B (kinesin family member 5B)
- TKT (transketolase)
- ALDH7A1 (aldehyde dehydrogenase 7 family member A1)
- IGFBP5 (insulin like growth factor binding protein 5)
- GDI2 (GDP dissociation inhibitor 2)
- MAL (mal, T cell differentiation protein (MAL blood group))
- NEBL (nebulette)
- PFKP (phosphofructokinase, platelet)
- RNASE4 (ribonuclease A family member 4)
- CORO1A (coronin 1A)

Gene set: BRD-K83963101_MLN-8054_PC3_24_h_0.04_um
